# AB-90-NH82_0.01uM

Organism: Homo sapiens
Source: Harmonizome dataset NIBR DRUG-seq U2OS MoA Box Gene Expression Profiles
Set type: drug perturbation
Association: gene-drug perturbation associations by differential expression of gene following drug perturbation
Measurement: gene expression by RNA-seq

Dose=0.01uM, Small Conductance SK(Ca) 2.3 (SK3, SKCa3, hKCa3) Channel Activators;Intermediate Conductance K(Ca) 3.1 (IKCa1;Gardos channel, SK41, IK1) Channel Activators;Small Conductance SK(Ca) 2.1 (SK1, SKCa1) Channel Activators;Small Conductance SK(Ca) 2.2 (SK2, SKCa2) Channel Activators targeting KCNN1, KCNN2, KCNN3 (Novartis, 11637204)

Increased expression (2):
RPS16, PSMC5

Decreased expression (1):
- ARF6 (ARF GTPase 6)

Link: https://pubchem.ncbi.nlm.nih.gov/compound/11637204
